# 15d chlorpromazine

Organism: Rattus norvegicus
Source: Enrichr library TG GATES 2020
Set type: genes differentially expressed in rat or human cells and tissues after a compound
Resource: https://toxico.nibiohn.go.jp/english/

Genes (58):
- Abcc8 (ATP binding cassette subfamily C member 8)
- Acly (ATP citrate lyase)
- Acsm3 (acyl-CoA synthetase medium-chain family member 3)
- Acss2 (acyl-CoA synthetase short-chain family member 2)
- Adh4 (alcohol dehydrogenase 4 (class II), pi polypeptide)
- Aldh1a1 (aldehyde dehydrogenase 1 family, member A1)
- Bmpr2 (bone morphogenetic protein receptor type 2)
- Cd14 (CD14 molecule)
- Cdkn1a (cyclin-dependent kinase inhibitor 1A)
- Chd1l (chromodomain helicase DNA binding protein 1-like)
- Col1a2 (collagen type I alpha 2 chain)
- Coq10b (coenzyme Q10B)
- Csrp1 (cysteine and glycine-rich protein 1)
- Cyp17a1 (cytochrome P450, family 17, subfamily a, polypeptide 1)
- Cyp1a1 (cytochrome P450, family 1, subfamily a, polypeptide 1)
- Cyp1a2 (cytochrome P450, family 1, subfamily a, polypeptide 2)
- Dnajb9 (DnaJ heat shock protein family (Hsp40) member B9)
- Elovl5 (ELOVL fatty acid elongase 5)
- Ephx2 (epoxide hydrolase 2)
- Eri2 (ERI1 exoribonuclease family member 2)
- Fabp5 (fatty acid binding protein 5)
- Fam89a (family with sequence similarity 89, member A)
- Fitm2 (fat storage-inducing transmembrane protein 2)
- Fmo1 (flavin containing dimethylaniline monoxygenase 1)
- Fmo5 (flavin containing dimethylaniline monoxygenase 5)
- Gfra1 (GDNF family receptor alpha 1)
- H6pd (hexose-6-phosphate dehydrogenase (glucose 1-dehydrogenase))
- Idi1 (isopentenyl-diphosphate delta isomerase 1)
- Igg-2a (gamma-2a immunoglobulin heavy chain)
- Il33 (interleukin 33)
- Inhbc (inhibin subunit beta C)
- Lcn2 (lipocalin 2)
- Me1 (malic enzyme 1)
- Mt2 (metallothionein 2)
- Mtmr7 (myotubularin related protein 7)
- NAT8F6
- Nr1i3 (nuclear receptor subfamily 1, group I, member 3)
- Nudcd1 (NudC domain containing 1)
- Pcp4l1 (Purkinje cell protein 4-like 1)
- Pklr (pyruvate kinase L/R)
- Ppp1r14a (protein phosphatase 1, regulatory (inhibitor) subunit 14A)
- RT1-Ba (RT1 class II, locus Ba)
- Rtp4 (receptor (chemosensory) transporter protein 4)
- Sec23b (SEC23 B, COPII component)
- Sectm1b (secreted and transmembrane 1B)
- Slc16a10 (solute carrier family 16 member 10)
- Slc22a25 (solute carrier family 22, member 25)
- Sqle (squalene epoxidase)
- St6galnac3 (ST6 N-acetylgalactosaminide alpha-2,6-sialyltransferase 3)
- Steap3 (STEAP3 metalloreductase)
- Sult2a6 (sulfotransferase family 2A, dehydroepiandrosterone (DHEA)-preferring, member 6)
- Tagln (transgelin)
- Tm7sf2 (transmembrane 7 superfamily member 2)
- Trak2 (trafficking kinesin protein 2)
- Tsku (tsukushi, small leucine rich proteoglycan)
- Tusc3 (tumor suppressor candidate 3)
- Ugt2b1 (UDP glucuronosyltransferase 2 family, polypeptide B1)
- Zfp455l1 (zinc finger protein 455 like 1)
